Organism: Homo sapiens
Source: Harmonizome dataset CMAP Signatures of Differentially Expressed Genes for Small Molecules
Set type: small molecule perturbation
Association: gene-small molecule associations by differential expression of gene following small molecule perturbation
Measurement: gene expression by microarray

Increased expression (99):
CAPN10 PKN1 RP2 BMP2K VEGFA PTMA DGCR8 ZNF280D SETD1B CTTN GPR183 G3BP1 PPP1R10 MBNL2 CALM3 ZNF710 TAF12 MAPKBP1 CCL20 BBIP1 RELB TMEM184C CIZ1 SOD3 GRB10
CITED2 SPN JUN CERT1 PRRC1 PDS5A ATP2B1 KRT10 ZNF652 SIDT2 CDKN2C ZNF609 ENPP2 SUGP1 KLF9 YIPF2 PIK3C2B DNAJB9 NELL2 USO1 DDX28 HERPUD1 MICALL1 H2BC7 MAP4
TTC3 THTPA NDRG3 EOGT PRKAB1 SZRD1 DEF6 SDHAF3 BCAN DLC1 GTPBP2 BCLAF1 MT1HL1 SKI CD2AP AMBRA1 GMPPB PPP2R5C RHOH FN1 WHR1 VSIG4 RAB11B MYL10 PLCD1
WDR45 CHRNA3 SEC24A PER2 DOCK5 TDRD3 BPI EHBP1 CHMP1A CDCA3 GOLM1 PSME3IP1 PKP3 MAML3 CANT1 YKT6 MSH3 SEC24D TIA1 CDK13 CAP2 ANXA2P2 TULP3 CYB561

Decreased expression (98):
ACOT8, ACP2, ACTN4, ACVR2B, ADGRE5, AIFM1, ANAPC2, ARFGAP1, ASAP1-IT1, ASH1L, B4GALT2, BBC3, BCL2L14, BCL7C, BTBD3, C1orf35, C8orf44, CABIN1, CCP110, CD38, CD74, CD82, CDKN1A, CEP85, CHRNB2,
CIRSR, CLDN15, CLTCL1, CTAGE9, DCUN1D2, DEAF1, ECM1, EDAR, ELMO1, FAAP24, FGR, FTO, GATC, GDAP2, GNAZ, GPATCH2, GPR63, GRAMD1B, GSTCD, GTF3C5, IDO1, KCTD3, LILRA6, LSM7, MGLL,
MLC1, MON1B, NIP7, NOD1, NPLOC4, ORC3, PARP16, PNKP, POLE, PPIEL, PSTPIP1, RBBP5, RCC1L, RCL1, RETREG3, RIC8A, RPL23AP32, RRAGA, RRP1, RSF1, RTN3, RWDD2B, SASH3, SELP, SLC25A22,
SLC26A6, SLC27A3, SLC35C1, SLC67A1, SLC7A5, STAM, SUPV3L1, TAOK1, THAP7, TMEM115, TMPRSS6, TP53BP1, TRPM2, TRPV2, TSEN2, UCKL1, USB1, ZDHHC13, ZNF282, ZNF629, ZNRD2, ZSCAN5A, ZSCAN9

Gene set: desipramine-1596
